Organism: Homo sapiens
Source: Enrichr library SysMyo Muscle Gene Sets
Set type: genes differentially expressed in disease samples or models against controls
Resource: http://sys-myo.rhcloud.com/

Down-regulated or lower (125):
- GYG1 (glycogenin 1)
- MIA2 (MIA SH3 domain ER export factor 2)
- VGLL4 (vestigial like family member 4)
- DANCR (differentiation antagonizing non-protein coding RNA)
- FLRT3 (fibronectin leucine rich transmembrane protein 3)
- FAXDC2 (fatty acid hydroxylase domain containing 2)
- EYA1 (EYA transcriptional coactivator and phosphatase 1)
- CCNB1IP1 (cyclin B1 interacting protein 1)
- SLC27A1 (solute carrier family 27 member 1)
- OXA1L (OXA1L mitochondrial inner membrane insertase)
- PDP1 (pyruvate dehydrogenase phosphatase catalytic subunit 1)
- PRRC1 (proline rich coiled-coil 1)
- CIART (circadian associated repressor of transcription)
- MEAK7 (MTOR associated protein MEAK7)
- ARRDC2 (arrestin domain containing 2)
- UCP3 (uncoupling protein 3)
- MYF6 (myogenic factor 6)
- ABCA1 (ATP binding cassette subfamily A member 1)
- FRAT1 (FRAT regulator of Wnt signaling pathway 1)
- PPP1R15A (protein phosphatase 1 regulatory subunit 15A)
- HEATR5B (HEAT repeat containing 5B)
- NR1D1 (nuclear receptor subfamily 1 group D member 1)
- KCNJ2 (potassium inwardly rectifying channel subfamily J member 2)
- SMAP1 (small ArfGAP 1)
- SIRT4 (sirtuin 4)
- HMGXB4 (HMG-box containing 4)
- GADD45G (growth arrest and DNA damage inducible gamma)
- MTX2 (metaxin 2)
- KLHL24 (kelch like family member 24)
- TNS3 (tensin 3)
- SFXN4 (sideroflexin 4)
- SLMAP (sarcolemma associated protein)
- VPS8 (VPS8 subunit of CORVET complex)
- CEP85 (centrosomal protein 85)
- SLC4A4 (solute carrier family 4 member 4)
- MYLIP (myosin regulatory light chain interacting protein)
- HEG1 (heart development protein with EGF like domains 1)
- KIZ (kizuna centrosomal protein)
- GNAI1 (G protein subunit alpha i1)
- CNKSR2 (connector enhancer of kinase suppressor of Ras 2)
- APPL2 (adaptor protein, phosphotyrosine interacting with PH domain and leucine zipper 2)
- GSTK1 (glutathione S-transferase kappa 1)
- IRS2 (insulin receptor substrate 2)
- IGFN1 (immunoglobulin like and fibronectin type III domain containing 1)
- RETREG1 (reticulophagy regulator 1)
- FBXW7 (F-box and WD repeat domain containing 7)
- DENND2C (DENN domain containing 2C)
- IRF2BP2 (interferon regulatory factor 2 binding protein 2)
- GUCY1A2 (guanylate cyclase 1 soluble subunit alpha 2)
- RBM4B (RNA binding motif protein 4B)
- SNCAIP (synuclein alpha interacting protein)
- MET (MET proto-oncogene, receptor tyrosine kinase)
- MIR29B2CHG (MIR29B2 and MIR29C host gene)
- ZNF479 (zinc finger protein 479)
- SEMA6D (semaphorin 6D)
- RMI1 (RecQ mediated genome instability 1)
- PER1 (period circadian regulator 1)
- ST6GAL1 (ST6 beta-galactoside alpha-2,6-sialyltransferase 1)
- PIK3IP1 (phosphoinositide-3-kinase interacting protein 1)
- PLCL2 (phospholipase C like 2)
- DTNBP1 (dystrobrevin binding protein 1)
- TESK2 (testis associated actin remodelling kinase 2)
- PDK4 (pyruvate dehydrogenase kinase 4)
- VGLL2 (vestigial like family member 2)
- PCGF1 (polycomb group ring finger 1)
- TMEM131L (transmembrane 131 like)
- BTG1 (BTG anti-proliferation factor 1)
- RP11-693N9.2
- CCSER2 (coiled-coil serine rich protein 2)
- TMEM60 (transmembrane protein 60)
- FBXO32 (F-box protein 32)
- ACADSB (acyl-CoA dehydrogenase short/branched chain)
- NINL (ninein like)
- SLC25A6 (solute carrier family 25 member 6)
- HSPBAP1 (HSPB1 associated protein 1)
- MAP3K5 (mitogen-activated protein kinase kinase kinase 5)
- TANGO2 (transport and golgi organization 2 homolog)
- CDCA7L (cell division cycle associated 7 like)
- AGTR1 (angiotensin II receptor type 1)
- HBEGF (heparin binding EGF like growth factor)
- KLF15 (KLF transcription factor 15)
- GAS2 (growth arrest specific 2)
- CREBL2 (cAMP responsive element binding protein like 2)
- UBE2D1 (ubiquitin conjugating enzyme E2 D1)
- ATG14 (autophagy related 14)
- OSBPL9 (oxysterol binding protein like 9)
- LMOD2 (leiomodin 2)
- AP3B1 (adaptor related protein complex 3 subunit beta 1)
- BDH1 (3-hydroxybutyrate dehydrogenase 1)
- MCL1 (MCL1 apoptosis regulator, BCL2 family member)
- GAB1 (GRB2 associated binding protein 1)
- WDSUB1 (WD repeat, sterile alpha motif and U-box domain containing 1)
- DUSP11 (dual specificity phosphatase 11)
- FBXL20 (F-box and leucine rich repeat protein 20)
- PER3 (period circadian regulator 3)
- PHF3 (PHD finger protein 3)
- MED30 (mediator complex subunit 30)
- IRS1 (insulin receptor substrate 1)
- SH3RF3 (SH3 domain containing ring finger 3)
- FGD4 (FYVE, RhoGEF and PH domain containing 4)
- NR1D2 (nuclear receptor subfamily 1 group D member 2)
- ACVR2B (activin A receptor type 2B)
- KALRN (kalirin RhoGEF kinase)
- SLC25A40 (solute carrier family 25 member 40)
- OTUD1 (OTU deubiquitinase 1)
- CITED2 (Cbp/p300 interacting transactivator with ED-rich tail 2)
- HACL2 (2-hydroxyacyl-CoA lyase 2)
- THRB (thyroid hormone receptor beta)
- KLHL34 (kelch like family member 34)
- SAMD13 (sterile alpha motif domain containing 13)
- RFTN1 (raftlin, lipid raft linker 1)
- CREBRF (CREB3 regulatory factor)
- FAM110B (family with sequence similarity 110 member B)
- RNF146 (ring finger protein 146)
- PHB2 (prohibitin 2)
- MGME1 (mitochondrial genome maintenance exonuclease 1)
- DNAAF9 (dynein axonemal assembly factor 9)
- TRIO (trio Rho guanine nucleotide exchange factor)
- PAN3 (poly(A) specific ribonuclease subunit PAN3)
- GLCCI1 (glucocorticoid induced 1)
- NEURL2 (neuralized E3 ubiquitin protein ligase 2)
- ARHGAP24 (Rho GTPase activating protein 24)
- SLC16A1 (solute carrier family 16 member 1)
- DORIP1 (dopamine receptor interacting protein 1)
- DBP (D-box binding PAR bZIP transcription factor)

Set: MGS358 Human adult quad insulin resistant post hec v healthy GSE13070
Study: GSE13070
